WARS1
Homo sapiens, CM4AI KOLF21J CRISPRi Gene Perturbation Atlas, Harmonizome

Up-regulated genes (221):
AAAS, ABCB11, ABR, ADAM2, ADAM20, AFAP1L2, AKR1C2, ALAS2, AMER3, ANGEL2, ANKRD20A1, ANKRD62, ANO1, ANTXRL, APLN, AQP7, ARSH, ASAH2, ASGR2, ASPA, ASPG, B3GNT8, BMP3, BRSK2, C11orf96,
C8orf90, CA14, CAMK2A, CATSPERT, CBLB, CCER2, CCIN, CCL19, CDHR4, CDKL5, CDKN2AIP, CELA2A, CEP170, CFAP65, CFAP97D1, CFAP99, CHRM4, CIDEA, CLEC9A, CLRN1, CORO2B, COXFA4L2, CRX, CRYAA, CTH,
CWC27, CXCL2, CYP2C18, CYP2F1, DAO, DEFB108B, DLK2, DLX4, DUSP3, EBF3, EGR2, ELF4, EMCN, EPB42, EPOP, ERICH5, ETV4, FAM107A, FAM90A1, FCAR, FEM1B, FETUB, FHIP2B, FLI1, FMO2,
FMOD, FOLR1, FPR1, FRG2C, FUT3, GDPGP1, GFI1B, GJB5, GJC2, GMFG, GOLGA6B, GPR143, GPR20, GPR35, H4C12, HAPLN2, HCRT, HES2, HLA-B, HUS1B, HYKK, IFI16, IL17REL, IL18R1, IL1R1,
IL25, IL5, KIAA1328, KLK11, KPNA5, KRTAP5-11, LGALS9, LRRC10B, LRRC14B, LRRC63, LRRC70, LRRN4CL, LTBR, LYVE1, MAB21L4, MAPK8IP2, MB, MEIS1, MISP3, MRPL1, MSX1, MTTP, MUC22, MYCT1, NCF1,
NDST4, NEU4, NEUROD2, NNMT, NPFFR1, NPPB, NR1I3, NSG2, NTRK1, NUDT18, OR14A16, OR7D2, OR8D4, PCDHB11, PCDHGA9, PCDHGB1, PCDHGB2, PCSK7, PDZRN4, PECAM1, PITX3, PLB1, POF1B, PRB1, PRDM12,
PRELP, PRG2, PRKD3, PRM1, PTGER3, PTGS2, PTPN7, PTPRH, RAET1G, RASL11A, REG4, REM1, RFPL2, RHCG, RHOJ, RLBP1, RNASE9, RXFP1, SCAMP2, SEC14L2, SHCBP1L, SIX3, SLC13A1, SLC2A5, SLC35G1,
SLC5A4, SLCO4C1, SLX1B, SOAT2, SPATA22, SPATA31E1, SPDL1, SPEM1, SPI1, SPINK1, SPMIP9, SPRYD7, SRL, SYCP2, SYN1, SYTL3, TAS2R31, TECRL, TENT5D, TEX101, TEX19, TEX38, THBD, THRSP, TIE1,
TLE1, TMEM138, TMEM156, TMEM235, TMEM255A, TMEM266, TMEM88, TNFSF18, TPRX1, TSPAN14, USP17L7, VSNL1, WDR64, WFDC1, WNT11, ZC3H12D, ZNF180, ZNF285, ZNF467, ZNF804B, ZNF99
